Organism: Homo sapiens
Source: Harmonizome dataset LINCS L1000 CMAP Chemical Perturbation Consensus Signatures
Set type: small molecule perturbation
Association: gene-small molecule associations by differential expression of gene following small molecule perturbation
Measurement: gene expression by L1000 assay

Increased expression (29):
- ALDOC (aldolase, fructose-bisphosphate C)
- STXBP1 (syntaxin binding protein 1)
- NPC1 (NPC intracellular cholesterol transporter 1)
- PLA2G15 (phospholipase A2 group XV)
- PBXIP1 (PBX homeobox interacting protein 1)
- CDKN1C (cyclin dependent kinase inhibitor 1C)
- CTSA (cathepsin A)
- ABCA7 (ATP binding cassette subfamily A member 7)
- GCDH (glutaryl-CoA dehydrogenase)
- RAD9A (RAD9 checkpoint clamp component A)
- GLRX (glutaredoxin)
- CORO1A (coronin 1A)
- CCND3 (cyclin D3)
- CLEC16A (C-type lectin domain containing 16A)
- ATG2A (autophagy related 2A)
- PDE6D (phosphodiesterase 6D)
- MT1X (metallothionein 1X)
- AAMDC (adipogenesis associated Mth938 domain containing)
- NECAP2 (NECAP endocytosis associated 2)
- FADS3 (fatty acid desaturase 3)
- LPIN1 (lipin 1)
- LRCH4 (leucine rich repeats and calponin homology domain containing 4)
- PRKCD (protein kinase C delta)
- FOXO4 (forkhead box O4)
- TNFSF9 (TNF superfamily member 9)
- MT2A (metallothionein 2A)
- ROGDI (rogdi atypical leucine zipper)
- GADD45B (growth arrest and DNA damage inducible beta)
- RAB29 (RAB29, member RAS oncogene family)

Decreased expression (20):
- SUV39H1 (SUV39H1 histone lysine methyltransferase)
- PLK1 (polo like kinase 1)
- KEAP1 (kelch like ECH associated protein 1)
- PMF1 (polyamine modulated factor 1)
- GABPB1 (GA binding protein transcription factor subunit beta 1)
- ANP32B (acidic nuclear phosphoprotein 32 family member B)
- TLK1 (tousled like kinase 1)
- TLCD3A (TLC domain containing 3A)
- NRIP1 (nuclear receptor interacting protein 1)
- KRT84 (keratin 84)
- RBMX (RNA binding motif protein X-linked)
- NSMAF (neutral sphingomyelinase activation associated factor)
- GTSE1 (G2 and S-phase expressed 1)
- AKAP8 (A-kinase anchoring protein 8)
- CENPN (centromere protein N)
- NBN (nibrin)
- PARP2 (poly(ADP-ribose) polymerase 2)
- ST7 (suppression of tumorigenicity 7)
- SENP6 (SUMO specific peptidase 6)
- INTS14 (integrator complex subunit 14)

Gene list: merck-ketone
